Gene list: CRCGN012_HEPG2_24H:O07
Species: Homo sapiens
Database: Harmonizome dataset Carcinogenome Chemical Perturbation Carcinogenicity Signatures
Description: hydrochlorothiazide 39.6 um perturbation at 24 h in HEPG2 (Carcinogenome)
Set type: small molecule perturbation
Association: gene-small molecule perturbation associations by differential expression of gene following small molecule perturbation
Measurement: gene expression by L1000 assay

Increased expression (26):
MCOLN1, MAMLD1, CYCS, NOTCH1, PRR15L, GPATCH8, PPP1R13B, ST3GAL5, CSK, PPARG, MYLK, HERC6, CIAO3, CCNH, KCNK1, P4HTM, DYNLT3, INPP4B, CHMP6, CBR3, SNAP25, CDPF1, MAP7, HDGFL3, GSTZ1,
GPER1

Decreased expression (23):
KDM3A, HACD3, ADI1, HMGCS1, SLC5A6, COG7, PPP2R3C, ZDHHC6, TUBB6, PEG10, HSD17B11, ZNF586, TARBP1, ST6GALNAC2, PRPF4, IARS2, MSMO1, CCNB2, PKIG, TLCD3A, DNAJA3, IFRD2, CD58
